Organism: Homo sapiens
Source: Enrichr library LINCS L1000 Chem Pert
Set type: genes differentially expressed after treatment with a drug or compound
Resource: https://clue.io/

Up-regulated or higher (53):
ABCC4, ACTN1, AGT, AKR1C3, ATP2B4, BST2, CD24, CD46, CITED2, CLU, CRIP1, CST3, DDX3Y, DHCR24, DHDDS, DMAC2L, EIF1AY, EPHX1, FASN, FGA, FGB, FGG, FLNA, FXYD3, H1-2,
IGLJ3, IGLV2-23, IGLV3-19, KDM5D, LTBP1, MUC1, MYLK, PBX1, PDGFC, PLA1A, RASA4, RBM47, RPS4Y1, SCD, SCNN1A, SEL1L3, SERPINA3, SLC15A2, SLC27A2, TARP, TCTN1, TGFBR3, TNS3, TSPAN4, TTC39A,
UCHL1, UGDH, VAV3

Down-regulated or lower (55):
ADORA2B, AHR, ALDH1A3, ARG2, CCP110, CDC20, CH25H, CLEC2B, COL3A1, CRABP2, CSGALNACT1, CXCL14, DLK1, DOCK4, DUSP6, EGR2, EPYC, ETV1, EVI2A, FABP5, FOSL1, GABRP, GAL, GPER1, HBEGF,
HOPX, IER3, LDB2, LEF1, LUM, MAFF, MAN1A1, NTRK2, OSBPL3, PELI1, PHLDA1, PLAT, PLAU, PTN, PTPRE, RAMP1, RAPGEF5, RGCC, RGS4, RGS5, S100A2, SAT1, SGK1, SH2B3, SLCO4A1,
SPRY2, TBC1D4, TIAM1, TXNIP, XIST

Set: LJP005 HCC515 24H-PD-184352-0.37
